Organism: Homo sapiens
Source: Enrichr library LINCS L1000 Chem Pert
Set type: genes differentially expressed after treatment with a drug or compound
Resource: https://clue.io/

Up-regulated or higher (95):
- ABCB6 (ATP binding cassette subfamily B member 6 (LAN blood group))
- ABHD6 (abhydrolase domain containing 6, acylglycerol lipase)
- ABI2 (abl interactor 2)
- ABR (ABR activator of RhoGEF and GTPase)
- ACTL7A (actin like 7A)
- ADCY9 (adenylate cyclase 9)
- ADCYAP1 (adenylate cyclase activating polypeptide 1)
- ADGRG1 (adhesion G protein-coupled receptor G1)
- AGR2 (anterior gradient 2, protein disulphide isomerase family member)
- AOX1 (aldehyde oxidase 1)
- APEH (acylaminoacyl-peptide hydrolase)
- APOBEC3A (apolipoprotein B mRNA editing enzyme catalytic subunit 3A)
- ARFIP1 (ARF interacting protein 1)
- ARIH1 (ariadne RBR E3 ubiquitin protein ligase 1)
- ATP5PF (ATP synthase peripheral stalk subunit F6)
- B3GNT1
- BFSP1 (beaded filament structural protein 1)
- C2CD5 (C2 calcium dependent domain containing 5)
- CCDC91 (coiled-coil domain containing 91)
- CD163 (CD163 molecule)
- CD80 (CD80 molecule)
- CEP76 (centrosomal protein 76)
- CFH (complement factor H)
- CLN5 (CLN5 lysosomal BMP synthase)
- CNOT3 (CCR4-NOT transcription complex subunit 3)
- CNOT8 (CCR4-NOT transcription complex subunit 8)
- CPSF4 (cleavage and polyadenylation specific factor 4)
- CSF2RA (colony stimulating factor 2 receptor subunit alpha)
- CUL4B (cullin 4B)
- CUL5 (cullin 5)
- CXCR5 (C-X-C motif chemokine receptor 5)
- CYP1A2 (cytochrome P450 family 1 subfamily A member 2)
- DSN1 (DSN1 component of MIS12 kinetochore complex)
- EID1 (EP300 interacting inhibitor of differentiation 1)
- EZH2 (enhancer of zeste 2 polycomb repressive complex 2 subunit)
- FOSL1 (FOS like 1, AP-1 transcription factor subunit)
- FRMPD1 (FERM and PDZ domain containing 1)
- GABPB1 (GA binding protein transcription factor subunit beta 1)
- GALR2 (galanin receptor 2)
- GNB1L (G protein subunit beta 1 like)
- GNPAT (glyceronephosphate O-acyltransferase)
- HNRNPDL (heterogeneous nuclear ribonucleoprotein D like)
- HNRNPH2 (heterogeneous nuclear ribonucleoprotein H2)
- HTR5A (5-hydroxytryptamine receptor 5A)
- IFI44L (interferon induced protein 44 like)
- INF2 (inverted formin 2)
- ING1 (inhibitor of growth family member 1)
- INTS9 (integrator complex subunit 9)
- ITGA2B (integrin subunit alpha 2b)
- ITGA8 (integrin subunit alpha 8)
- ITGB1BP1 (integrin subunit beta 1 binding protein 1)
- ITPKC (inositol-trisphosphate 3-kinase C)
- KCNMA1 (potassium calcium-activated channel subfamily M alpha 1)
- KDM3A (lysine demethylase 3A)
- LHFPL6 (LHFPL tetraspan subfamily member 6)
- LILRA5 (leukocyte immunoglobulin like receptor A5)
- LOC100508797
- LRRC15 (leucine rich repeat containing 15)
- MAN2B1 (mannosidase alpha class 2B member 1)
- MARF1 (meiosis regulator and mRNA stability factor 1)
- MOG (myelin oligodendrocyte glycoprotein)
- MYCBP2 (MYC binding protein 2)
- NEU2 (neuraminidase 2)
- NPM1 (nucleophosmin 1)
- NPRL3 (NPR3 like, GATOR1 complex subunit)
- NRTN (neurturin)
- NUP188 (nucleoporin 188)
- OGT (O-linked N-acetylglucosamine (GlcNAc) transferase)
- OR10J1 (olfactory receptor family 10 subfamily J member 1)
- ORC1 (origin recognition complex subunit 1)
- PCBD1 (pterin-4 alpha-carbinolamine dehydratase 1)
- PDE4DIP (phosphodiesterase 4D interacting protein)
- PHC1 (polyhomeotic homolog 1)
- PIN1P1 (peptidylprolyl cis/trans isomerase, NIMA-interacting 1 pseudogene 1)
- PNP (purine nucleoside phosphorylase)
- POLR2I (RNA polymerase II subunit I)
- PPFIA1 (PPFI scaffold protein A1)
- PPIL2 (peptidylprolyl isomerase like 2)
- PRNP (prion protein (Kanno blood group))
- RBPMS (RNA binding protein, mRNA processing factor)
- SOS2 (SOS Ras/Rho guanine nucleotide exchange factor 2)
- SRCAP (Snf2 related CREBBP activator protein)
- SYTL2 (synaptotagmin like 2)
- TALDO1 (transaldolase 1)
- TBC1D1 (TBC1 domain family member 1)
- TCF12 (transcription factor 12)
- TGFBR2 (transforming growth factor beta receptor 2)
- TJAP1 (tight junction associated protein 1)
- TMEM161A (transmembrane protein 161A)
- TRPM3 (transient receptor potential cation channel subfamily M member 3)
- TXNRD1 (thioredoxin reductase 1)
- YME1L1 (YME1 like 1 ATPase)
- ZNF329 (zinc finger protein 329)
- ZWILCH (zwilch kinetochore protein)
- ZWINT (ZW10 interacting kinetochore protein)

Down-regulated or lower (48):
ABHD5, ACTB, APRT, ARFRP1, ASF1A, ASMT, ATP6V1D, BABAM2, BOP1, CALU, CBLB, CCL22, CCL5, CD33, CETN3, CPNE6, CYP2A7, DHRS12, EHD1, EHMT1, FAM50A, FOXG1, GPRASP3, H4C4, HES1,
HNRNPL, IDH2, KDM5A, NOSIP, RASGRF1, SNHG20, SOX11, SPR, TNFRSF4, XBP1, ZNF287, ZNF783, ZNF787, ZNF79, ZNF862, ZNHIT2, ZNHIT3, ZNHIT6, ZPBP, ZSCAN12, ZSCAN16, ZYX, ZZEF1

Gene list: CPC004 HCC515 24H-alaproclate-10.0
